Gene set: MCF7 ENMD-2076 L-TARTARIC ACID 10UM 24H
Species: Homo sapiens
Database: Enrichr library Sciplex Drug Perturbation Signatures 2025
Set type: genes differentially expressed after treatment with a drug or compound
Resource: https://jaspar.elixir.no/

Up-regulated or higher (497):
AAK1, ABAT, ABCA5, ABHD17B, ABHD2, ABTB2, ACAP2, ACBD3, ACER2, ACLY, ADAMTS19, AFDN, AHCTF1, AHNAK, AK1, AKAP9, AKR1A1, ALCAM, ANK3, ANKIB1, ANKRD17, ANKS1B, AP1S3, APOD, APP,
ARB2A, ARFGEF3, ARHGAP12, ARHGAP24, ARHGAP44, ARHGAP5, ARHGEF12, ARMH3, ASTN2, ATG7, ATIC, ATL2, ATOSA, ATP1B1, ATP1B3, ATP2A3, ATP2B1, ATP6AP1, ATP8B1, ATP8B2, ATXN2, B4GALT1, BAG1, BAZ2B, BCAS3,
BCAS4, BCL2, BCL2L1, BICDL1, BMPR1B, BRD2, BRWD1, CA2, CALCR, CAMK2D, CAMK2G, CAPN9, CARHSP1, CATSPERB, CCDC125, CCDC170, CCDC47, CCDC91, CDYL2, CEACAM5, CELSR2, CEMIP2, CEP350, CERS2, CERS4,
CERS6, CFLAR, CHD1, CHD9, CLDN3, CLIC4, CLTA, CNKSR3, CNNM2, COBL, COPB2, COPG1, COX19, COX6C, CPEB2, CPSF7, CPT1A, CREBRF, CRY1, CRYBG1, CTR9, CTSA, CUEDC1, CUX1, CYP20A1,
DBI, DCDC2, DDX17, DENND4A, DEPTOR, DHCR24, DHCR7, DIP2C, DLG5, DNAAF2, DNAJA3, DNAJB6, DOP1B, DPP9, DPYD, DSCAM, DSTN, EAPP, EEIG1, EEIG2, EFNA5, EIF2AK3, ELAPOR1, ELF3, EPB41L5,
EPHA6, ERBB3, ERBB4, ERC2, ERG28, ERRFI1, ESR1, ETFA, EVL, EXOC6, EZR, FAAH2, FAM107B, FAM174B, FARP1, FASN, FAXDC2, FBXW11, FBXW5, FDFT1, FDPS, FGF13, FHIP1A, FHL2, FLNB,
FLOT1, FOXN3, FOXO3, FOXP1, FUT8, FXYD3, GALK2, GALNT15, GATAD2B, GDE1, GDF15, GLCCI1, GLCE, GMNN, GMPS, GNB1, GPBP1, GPD2, GPHRA, GREB1, GREB1L, GRIK5, GRINA, GRN, GSPT1,
GULP1, H2AC6, H2BC15, H2BC5, H2BC8, H4C8, HEATR5A, HERC1, HIF1A, HIVEP3, IBTK, ICA1, IDI1, IER3, IGF1R, IGFBP4, IGSF1, INSIG1, IPO9, IRAK1, IRS1, IRS2, ITGB5, ITPKC, ITPR2,
JAK2, JMY, KAZN, KDM2A, KDM4B, KDM4C, KIAA1217, KIAA1958, KIF13A, KLF3, KLHL24, KMT2E, LAMP2, LARGE1, LARP4, LARP4B, LCOR, LDLR, LITAF, LLGL2, LMBR1, LMCD1, LONRF2, LRBA, LRMDA,
LRRFIP2, LSG1, LTAP1, LYPD6, MACC1, MAL2, MALRD1, MAML1, MAML3, MAP3K3, MAP3K8, MAP4K5, MAPKAPK2, MAPKAPK5, MBTD1, MBTPS1, MCCC2, MDM2, MED13L, MESD, MICALL2, MINDY2, MINK1, MKNK2, MLLT10,
MLPH, MMAB, MMP16, MPP2, MPP7, MPZ, MSL2, MTHFR, MUSK, MVD, MXD1, MYADM, MYH9, MYO15B, MYO16, MYO9A, MYOF, N4BP2L2, NAALADL2, NADK, NAV1, NAV3, NBEA, NCAM2, NCKAP5,
NECTIN2, NEDD9, NELFE, NFE2L2, NFIB, NHSL1, NMD3, NOS1AP, NPC1, NPY1R, NR1D2, NR2C2, NR4A1, NRCAM, NRP1, NT5C2, NUCB2, NUFIP2, OSTM1, PABPC1, PACS1, PAFAH1B1, PAN3, PATJ, PAWR,
PBX1, PCBD2, PCCA, PCED1B, PCMTD1, PDCD4, PDCD6IP, PDE4D, PDLIM5, PDZRN3, PEDS1, PGAP6, PGR, PIAS1, PICALM, PIK3R1, PIP4K2A, PKIB, PKN1, PLCB1, PLOD2, PLPP1, PLXDC2, PNISR, PODXL,
POLH, PPA2, PPIC, PPM1D, PPM1H, PPP1R13B, PPP1R9A, PREX1, PRKG1, PRKN, PRRC2C, PRSS23, PSMB4, PTBP2, PTPRG, PTPRJ, PTPRK, PUM2, QRICH1, R3HCC1L, RAB10, RAB11FIP1, RAB30, RABEP1, RACK1,
RAD23B, RALGAPA1, RALGAPA2, RAP1A, RAPH1, RASEF, RBM41, RBM47, RBM6, RCOR1, RDX, RERG, RFX3, RGS22, RGS6, RHPN2, RO60, RPL18, RPL28, RPS15A, RPS18, RPS9, RTN3, SCAF11, SCAF8,
SCD, SCRN1, SDC1, SEC16A, SEC63, SECISBP2, SESTD1, SETD5, SGCG, SGMS1, SGPP1, SH3BP5, SH3D19, SH3YL1, SIAH2, SIK3, SIPA1L1, SLC12A2, SLC24A3, SLC25A1, SLC26A2, SLC2A10, SLC38A2, SLC39A10, SLC39A6,
SLC6A4, SMAP1, SMYD3, SOX4, SPATA13, SPATS2L, SPDEF, SPIDR, SPIRE1, SPOPL, SPTSSB, SQLE, SQSTM1, SREBF2, SRGAP1, ST6GALNAC2, STAM2, STARD10, STARD13, STAT3, STC2, STK24, STK38, STT3B, STX5,
SVIL, SYT1, SYTL2, SYTL4, TAOK3, TASP1, TBC1D23, TBC1D5, TBC1D9, TBL1XR1, TBX2, TCF20, TCF25, TENM3, TET2, TFF1, THRB, THSD4, TLE1, TLK2, TM2D1, TMCC1, TMED10, TMEM117, TMEM120B,
TMEM135, TMPRSS4, TNRC18, TOP6BL, TPBG, TPD52L1, TPM1, TPM4, TRAFD1, TSC1, TSC22D2, TSPAN12, TTC3, UBA6, UBAC2, UBC, UBE2H, UBE2Q1, UBE2R2, UBE4B, UGCG, UGDH, UPF3B, USP32, USP34,
UST, VGLL4, VKORC1L1, VPS45, WDR44, WIPF1, WWP1, XBP1, XIAP, YWHAZ, YY1, ZBTB20, ZBTB7A, ZCCHC7, ZFAND3, ZFP36L2, ZHX2, ZMYM5, ZNF251, ZNF594, ZNRF1, ZNRF2

Down-regulated or lower (498):
ABHD12, ACBD6, ACTG1, ADARB1, ADAT1, ADGRG6, ADIPOR2, AGAP1, AGO2, AGPAT3, AGR2, AKAP13, AMZ1, ANAPC5, ANKRD11, ANP32B, ANXA2, AOPEP, AP2M1, APBB2, APPBP2, APRT, ARL15, ARL6IP1, ARSG,
ASPM, ATAD2, ATF7IP, ATP9A, ATRX, ATXN1, ATXN7, ATXN7L3B, AZIN1, BLM, BMP7, BMPR1A, BOD1L1, BPTF, BRCA1, BRI3BP, BRIP1, BTAF1, CA12, CACNG4, CADM1, CALR, CANX, CAPNS1, CAPZA1,
CAPZB, CBFA2T3, CBX3, CBX5, CCND1, CCNI, CCSER1, CCT3, CD2AP, CDC123, CDC27, CDC42BPA, CDC42BPB, CDK5RAP2, CDKAL1, CDV3, CELF1, CENPF, CENPP, CEP128, CEP55, CHD4, CHD8, CHLSN, CIAO1,
CKAP5, CLASP1, CLINT1, CLSTN1, CLTC, CMTM4, COL4A5, COX8A, CRTC1, CSDE1, CSE1L, CYB561, CYBA, CYRIB, DAAM1, DCAF10, DCAF7, DDX42, DGKH, DHTKD1, DIAPH1, DLG1, DNAJC1, DNAJC22, DOCK1,
DPY19L4, DSG2, DSPP, DSTYK, DYNC1H1, DYRK1A, ECE1, EEF1A2, EEF2, EHBP1, EHMT1, EIF2AK1, EIF3A, EIF3I, EIF4G1, EIF4G2, EIF4G3, EIF6, ELOF1, EMP2, ENO1, ENOSF1, ENSA, EPHA4, ESYT1,
EXOC4, EZH2, FAF1, FAM120A, FAM120B, FANCC, FARSB, FAU, FBXO11, FBXW7, FGF12, FKTN, FLNA, FNBP1, FNBP4, FUS, FZD6, FZR1, GALNT10, GALNT11, GAPDH, GAPVD1, GART, GATAD2A, GFRA1,
GLB1, GLG1, GLRX3, GNA12, GNAS, GRHL2, GSE1, GTF2I, GTF2IRD1, H1-10, H3-3B, HACL2, HDGFL3, HEATR5B, HECTD1, HECTD4, HELZ, HERC2, HIP1, HLCS, HMCN1, HMGB1, HNRNPA2B1, HSP90AA1, HSP90AB1,
HSP90B1, HSPA5, HSPB1, HUWE1, IDH2, IFI27, IFI6, IFITM3, IGFBP5, IGSF3, INTS2, ITSN2, JARID2, JUP, KAT6B, KDM2B, KIAA1671, KMT2A, KPNA2, KRIT1, KRT18, KRT19, KRT8, LARP1, LDLRAD4,
LGALS3BP, LIMS1, LIN9, LOC112694756, LRP1B, LRP6, LUZP1, LY6E, LYPLA1, MACF1, MAGI3, MAGT1, MAP3K20, MAP4, MAP7, MARK3, MAST4, MBD5, MBNL1, MCM6, MCU, MECOM, MED12, MED12L, MED13,
MED25, MGA, MKI67, MLEC, MOB1A, MRPL13, MRTFA, MTCL2, MTDH, MTPN, MYCBP2, MYO1B, MYO5A, MYO5C, MYO6, MYO9B, NAA15, NAP1L1, NBAS, NBEAL1, NCAPD2, NCOA3, NF1, NFATC2, NHP2,
NIPAL2, NLK, NME1, NPDC1, NPLOC4, NPM1, NPTN, NR2F2, NRIP1, NT5C3A, NUCKS1, NUP160, OGG1, P4HB, PA2G4, PARD3, PARPBP, PBX3, PCNT, PCSK2, PCSK6, PDIA4, PDPR, PDS5A, PEBP1,
PERP, PFKL, PFKP, PFN1, PGK1, PGRMC1, PHLPP2, PIK3CB, PKM, PKP4, PMEPA1, POLA1, POLR1A, POLR2L, POTEF, PPDPF, PPIB, PPM1G, PPP2R5C, PPP3CA, PPP6R3, PRDX1, PRICKLE2, PRKCE, PRKD2,
PRKDC, PRR11, PRR14L, PSMA4, PSMB5, PSMB7, PSMD6, PSMD8, PTBP1, PTGES3, PTK2, PXDN, PYGB, QSER1, RAB22A, RAB31, RABGAP1, RABGAP1L, RABL6, RAD51B, RAD51C, RALGPS1, RALGPS2, RANBP17, RB1CC1,
RBBP4, RBL1, RBM3, RBM33, RCAN2, RFWD3, RGS3, RHOBTB3, RICTOR, RNFT1, RPL12, RPL13A, RPL15, RPL21, RPL23A, RPL26, RPL3, RPL30, RPL31, RPL32, RPL37, RPL39, RPL4, RPL7A, RPLP0,
RPLP1, RPRD2, RPS12, RPS14, RPS17, RPS2, RPS21, RPS25, RPS3, RPS5, RPS6, RPS8, RSF1, RSU1, RTN4, RTN4RL1, RUFY2, RYBP, S100A10, S100A11, SAPCD2, SBNO1, SCARB1, SEC31A, SEMA3C,
SEMA4B, SEPTIN6, SERPINA3, SF3B2, SFMBT2, SFXN5, SHANK2, SHISA9, SIDT1, SIL1, SKA2, SLC1A5, SLC27A4, SLC39A11, SLC39A9, SLC7A1, SMARCC1, SMARCD2, SMC4, SND1, SNRNP200, SNRPA, SNX14, SPNS1, SPOP,
SPPL3, SPTAN1, SPTLC2, SRGAP2, SRP72, SRPK2, SRRM2, SSR1, STAT1, STAU1, STIP1, STK39, STRBP, SULF2, SUMF1, SYAP1, TAB2, TAC4, TAF3, TAGLN2, TANC2, TAOK1, TAPBP, TASOR2, TBL1X,
TCF7L2, TEAD1, TET3, TEX2, TGOLN2, THADA, THBS1, TIAL1, TIAM1, TMEM164, TMEM245, TMOD3, TMSB10, TMTC2, TMTC3, TOM1L2, TOP1, TOP2A, TOPBP1, TOR1AIP2, TP53, TPI1, TPM3, TPT1, TPX2,
TRAK1, TRAPPC9, TRIM25, TRIM33, TRIM37, TRIM56, TRIO, TRIP11, TRIR, TRPS1, TTC9C, TUBA1B, TUBB, TUBB4B, TUBD1, TUG1, TXNDC12, UBE4A, UBR5, URI1, USP14, UTRN, VAV2, VOPP1, VPS53,
VPS72, WDFY3, WDHD1, WDPCP, WDR70, WDR73, WNK1, WWC1, WWOX, XPO6, XRCC5, YPEL1, YWHAB, YWHAE, ZC3H18, ZFC3H1, ZMYND8, ZNF217, ZNF3, ZNF609, ZNF800, ZNFX1, ZYG11B
